Organism: Homo sapiens
Source: Harmonizome dataset Tahoe Therapeutics Tahoe 100M Perturbation Atlas
Set type: drug perturbation
Association: gene-drug perturbation associations by differential expression of gene following drug perturbation
Measurement: gene expression by RNA-seq

Increased expression (100):
B2M, ZNF292, GOLGA4, MATR3, PABPC1, EEF2, CCNL1, FTH1, WAC, KMT2E, RNF145, UGCG, PPP2R2A, RPL3, APLP2, APP, ELF3, SETD2, RLF, NFKBIA, FXR1, FTL, NCKAP1, NR1D2, TXNRD1,
ICAM1, RSRC2, PRRC2C, KDM6A, YTHDC1, NRIP1, EIF1, PCBP2, SNX9, BIRC3, BCLAF1, MED13, ATP1B1, KDM3A, TNIP1, ADAM9, TRA2B, CREBRF, TOP2B, SREK1, USP3, ZNF148, ITSN2, AFF4, NAMPT,
ARID2, SREBF2, DSTN, SOD2, HNRNPDL, YBX1, PDS5B, LCORL, MAP3K2, SPOPL, SINHCAF, AP3S1, GGNBP2, QKI, PHIP, NIPBL, NPM1, RIOK3, RBM27, SNX2, DHX9, TMEM41B, PPP1R15A, ZC3HAV1, MIER1,
SPAG9, CCNT2, SLMAP, FOSL1, CRY1, PUM2, SLC25A36, HELZ, SRPK2, LSM14A, ATP11B, USP47, LGR4, PPP2CA, ORC4, SNX4, NUP54, TNFAIP2, SCD, CD46, TMF1, VEZT, MKLN1, RAB3GAP1, MLF1

Decreased expression (100):
- ASPH (aspartate beta-hydroxylase)
- PRELID2 (PRELI domain containing 2)
- RAD51B (RAD51 paralog B)
- AGAP1 (ArfGAP with GTPase domain, ankyrin repeat and PH domain 1)
- IMMP2L (inner mitochondrial membrane peptidase subunit 2)
- DCBLD2 (discoidin, CUB and LCCL domain containing 2)
- AHNAK (AHNAK nucleoprotein)
- FHIT (fragile histidine triad diadenosine triphosphatase)
- SIPA1L3 (signal induced proliferation associated 1 like 3)
- PSD3 (pleckstrin and Sec7 domain containing 3)
- HMGA2 (high mobility group AT-hook 2)
- TMSB10 (thymosin beta 10)
- ALCAM (activated leukocyte cell adhesion molecule)
- FNDC3B (fibronectin type III domain containing 3B)
- WWOX (WW domain containing oxidoreductase)
- EGFR (epidermal growth factor receptor)
- LPP (LIM domain containing preferred translocation partner in lipoma)
- SMYD3 (SET and MYND domain containing 3)
- PAX8 (paired box 8)
- BRIP1 (BRCA1 interacting DNA helicase 1)
- HSPA5 (heat shock protein family A (Hsp70) member 5)
- DLC1 (DLC1 Rho GTPase activating protein)
- HNRNPA2B1 (heterogeneous nuclear ribonucleoprotein A2/B1)
- TBC1D5 (TBC1 domain family member 5)
- OSBPL10 (oxysterol binding protein like 10)
- ZBTB20 (zinc finger and BTB domain containing 20)
- SVIL (supervillin)
- CD44 (CD44 molecule (IN blood group))
- DIAPH3 (diaphanous related formin 3)
- BICD1 (BICD cargo adaptor 1)
- GBE1 (1,4-alpha-glucan branching enzyme 1)
- LIMCH1 (LIM and calponin homology domains 1)
- UBE2E2 (ubiquitin conjugating enzyme E2 E2)
- ITGA3 (integrin subunit alpha 3)
- ACTG1 (actin gamma 1)
- FLNB (filamin B)
- ATXN1 (ataxin 1)
- MACROD2 (mono-ADP ribosylhydrolase 2)
- TBC1D22A (TBC1 domain family member 22A)
- HSP90AA1 (heat shock protein 90 alpha family class A member 1)
- LRRFIP1 (LRR binding FLII interacting protein 1)
- EXOC4 (exocyst complex component 4)
- ATG7 (autophagy related 7)
- CCND1 (cyclin D1)
- NDRG1 (N-myc downstream regulated 1)
- PATJ (PATJ crumbs cell polarity complex component)
- FLNA (filamin A)
- TEAD1 (TEA domain transcription factor 1)
- LAMC2 (laminin subunit gamma 2)
- DOCK1 (dedicator of cytokinesis 1)
- TPM4 (tropomyosin 4)
- TRIO (trio Rho guanine nucleotide exchange factor)
- ITGA6 (integrin subunit alpha 6)
- ASAP2 (ArfGAP with SH3 domain, ankyrin repeat and PH domain 2)
- RHEX (regulator of hemoglobinization and erythroid cell expansion)
- MYOF (myoferlin)
- IGFBP3 (insulin like growth factor binding protein 3)
- NSD2 (nuclear receptor binding SET domain protein 2)
- SPATA13 (spermatogenesis associated 13)
- UACA (uveal autoantigen with coiled-coil domains and ankyrin repeats)
- SUMF1 (sulfatase modifying factor 1)
- VCL (vinculin)
- LAMA4 (laminin subunit alpha 4)
- RFC3 (replication factor C subunit 3)
- DENND1A (DENN domain containing 1A)
- SEPTIN9 (septin 9)
- LAMB3 (laminin subunit beta 3)
- ACTN4 (actinin alpha 4)
- PHLDB2 (pleckstrin homology like domain family B member 2)
- PCSK5 (proprotein convertase subtilisin/kexin type 5)
- DSCAML1 (DS cell adhesion molecule like 1)
- PCED1B (PC-esterase domain containing 1B)
- RBMS3 (RNA binding motif single stranded interacting protein 3)
- RNF213 (ring finger protein 213)
- SHANK2 (SH3 and multiple ankyrin repeat domains 2)
- HSP90B1 (heat shock protein 90 beta family member 1)
- EHBP1 (EH domain binding protein 1)
- ANKRD11 (ankyrin repeat domain 11)
- MYO1E (myosin IE)
- CREB5 (cAMP responsive element binding protein 5)
- LRBA (LPS responsive beige-like anchor protein)
- MAP4 (microtubule associated protein 4)
- LDHA (lactate dehydrogenase A)
- PMEPA1 (prostate transmembrane protein, androgen induced 1)
- SRGAP1 (SLIT-ROBO Rho GTPase activating protein 1)
- MT2A (metallothionein 2A)
- ASAP1 (ArfGAP with SH3 domain, ankyrin repeat and PH domain 1)
- THSD4 (thrombospondin type 1 domain containing 4)
- AEBP2 (AE binding protein 2)
- KRT7 (keratin 7)
- CTNNA1 (catenin alpha 1)
- MBD5 (methyl-CpG binding domain protein 5)
- SUCLG2 (succinate-CoA ligase GDP-forming subunit beta)
- GNB1 (G protein subunit beta 1)
- PARP4 (poly(ADP-ribose) polymerase family member 4)
- CAPN2 (calpain 2)
- GPR39 (G protein-coupled receptor 39)
- PLEC (plectin)
- ARHGEF10 (Rho guanine nucleotide exchange factor 10)
- ZRANB3 (zinc finger RANBP2-type containing 3)

Gene list: Ouabain (Octahydrate)_HEC-1-A
Ouabain (Octahydrate) perturbation in HEC-1-A cell line (Tahoe Therapeutics)
